CPC012 HCC515 6H-t542500-10.0
Homo sapiens, Enrichr library LINCS L1000 Chem Pert

Set type: genes differentially expressed after treatment with a drug or compound
Resource: https://clue.io/

Up-regulated or higher (97):
GOLGB1, GTF2E2, PMP22, P2RY2, NALF2, PTGDR, ATP5F1D, HYMAI, PITPNM1, ATP6V0A2, LMO4, ITGB3, CD44, SLC26A1, MBD3, DPY19L2P2, FPGS, DNAJC6, UTP14A, P2RY14, PWP1, AGRN, IGHM, NRXN2, LAMC3,
ITGB4, PNLIPRP2, DPF2, FRMPD1, CALU, UBE2C, EPS8, TLR5, IL16, ADRA1A, RREB1, ENPP1, UBQLN2, AHCYL2, LAMB4, CCHCR1, CASP1, CPNE6, DICER1, AASS, HNRNPA3, TMEM97, DOCK6, RBCK1, HLA-DRA,
PMAIP1, ATP5MJ, ADAMTS7, APEH, HLF, AURKA, RFC5, CNNM3, EDEM3, HLTF, HUS1, PRCP, NR2F6, CAPN10, C11orf71, TMEM230, ATP6V0E1, L1CAM, TMT1A, TGM2, ARID4B, CDC14A, HDGFL3, NOS3, AP2S1,
CFH, NPBWR2, ST3GAL6, RARB, APMAP, IDH2, ATXN2L, AOX1, PMPCA, CDC14B, PTPRC, ITGA10, ABHD2, ARHGAP12, HEBP1, SDHAF3, CCDC59, CUL4B, KDM4A, DRD1, OPRM1, LSM14A

Down-regulated or lower (77):
APLP2 ATP5MJ IARS2 HGD HTATSF1 ARHGAP32 TBP KLHL21 CHTOP CRHR1 FKBPL AGRP CROCC CNTNAP2 CKB CCDC40 HR TFDP1 CLINT1 KIF5C CAPNS1 MYRF ABLIM1 CD83 BAIAP2
EED CBR3 EZR IPO13 ERAP1 METRN PCM1 CAPRIN1 STAT5B PSMA7 FMNL1 LYRM9 ACVR2B DEFB1 ZBTB35 HAND2 COL14A1 SPR CCDC121 DUSP1 CPT2 CWH43 HFE ANGPTL2 EEF1E1
ARL4A DDX41 CELF2 GARRE1 HIF1AN ACTR2 CRIM1 KAT6A GDNF DAB2 GFPT1 FHL1 CDHR1 ANKRD10 MAP2K5 EML3 FUT7 ADCK2 ACVRL1 AHSP EVL DENR CDC42EP2 ZNF821 CCDC198
DNM1 SGCB
